Organism: Homo sapiens
Source: Enrichr library RNAseq Automatic GEO Signatures Human
Set type: genes differentially expressed between conditions of a GEO RNA-seq study

Up-regulated or higher (250):
KLHL4, LCP1, PNLIPRP3, PERP, ACKR1, PLPP7, TMEM200A, BANK1, GBP2, ZNF518B, JHY, CAV2, HTR7, DSG2, TLR3, HPGD, PHLDB2, CLDN23, HEBP1, TGM2, CD70, IDO1, MDFIC, ALPK1, AC098614.2,
AKR1C3, DENND1B, PTGFR, SUMF1, CTSS, GLIPR1, IL4R, FBXL2, SLC22A15, AKR1B1, HBEGF, CALB2, TUSC3, TNFSF9, IL22RA1, MMP1, H2AJ, THSD4, SERPINI1, VSNL1, IRX1, IGFBP6, CXCL6, PLSCR4, RASGEF1A,
PIK3CD, COL14A1, XKR6, GCLM, LYPD6B, ICOSLG, PLEKHG4, TMEM200B, GBP3, CDS1, TCEAL2, PROCR, ECE1, VCAM1, PRSS35, CXCL3, TPBG, FAM24B, PAK1, BTC, RPL23AP1, C6orf141, JPH2, TMEM106A, ME1,
C21orf91, CCRL2, COPRS, TRIP6, SLC16A3, SLC22A4, CPQ, ZFP69, HLA-DRB3, ABI3BP, MALL, WDR1, BCAR3, PCLO, RP11-686D22.7, B4GALT1, PSMB9, SACK1G, CAVIN2, SERPINE1, GDF5, XKR8, CKAP4, NEXN, PAPPA,
ZNF300P1, PSG4, SQOR, TGFBR2, PTPRR, TLCD4, RP11-309L24.6, PLP2, ARHGAP18, CXCL2, SVEP1, AK5, ZIC2, SLFN12, EXO5, SCG5, DPP4, SRRM3, PCSK9, CACNA1A, SVIL, CYB561, SLFN11, COL17A1, DCBLD2,
RP11-89K11.1, GYPC, SH2B3, CLCA2, LY75, CXCL8, EVC2, SLAMF8, HLA-DPB1, GPAA1, PCDHGB7, TBX3, FBXO27, CXCL5, SNCG, FLNB, PLCD1, RP11-7F17.1, AHNAK2, TMCC3, RAB20, ALDH1A1, EPSTI1, NECTIN3, PSD4,
DNAI3, CFAP91, MPP4, TMEM185B, ALDH3B1, CAV1, STK26, RNH1, IFI30, TIFA, LRRC63, KCTD9, RAB32, KCNT2, NCEH1, DAAM2, SYNE3, PSCA, CAMKK1, PRR16, DCHS2, CLEC2B, IRF1, ACSL5, COL21A1,
NTNG1, HLA-DRB1, ANKEF1, H3C8, TENM3, NXPH2, SYT1, PTGS2, LANCL3, BST1, CEP126, TCIRG1, PNPLA2, LAMA3, MET, AKR1B10, RP11-686D22.3, MYO1C, ABCC2, COPZ2, MECOM, C11orf87, HS3ST3A1, SLC39A13, IL32,
AKR1C1, KDR, MYH15, ALDH1A3, SYTL4, MCOLN3, AMPH, TH, ABTB1, KLF4, CD163L1, AXL, MLPH, GFPT2, TNFAIP2, IL13RA2, TAX1BP3, RRAS, KRABD1, PTGER4, DYNLT3, MYL9, STX1A, ZNF214, SLC10A3,
EIF4E3, ANXA11, DRAP1, ANO2, MAGEE1, PPDPF, NIBAN2, PPL, COL7A1, SLC4A10, CH507-9B2.1, VDR, METRNL, RIPK4, RRAD, LRRIQ1, APOL1, IL34, AMPD3, INHBA, SERTAD4, TMEM171, SSH3, KCNN4, BICC1

Down-regulated or lower (249):
AASS ABAT AC006042.8 ACAP3 ACTN2 ACVR2B ADAM22 ADGRA1 ADGRB3 ADGRG1 AFAP1L1 AGAP1 AIF1L ANKRD50 APBA2 APBB2 APC ARHGAP19-SLIT1 ARHGEF7 ARHGEF9 ASCL1 ASIC4 ATCAY ATP11A B3GAT1
BAMBI BCAN BCL7A BMP7 BMP8B BRINP2 BRSK2 C3orf70 C5orf67 CA14 CADM4 CCND2 CDK6 CEP170P1 CHRM1 CIPC CMTM5 CNKSR2 CNTNAP5 COL20A1 CRACD CRB1 CREB5 CRMP1 CSPG4P13
CTD-2514C3.1 DACT3 DCLK2 DCP2 DHX57 DIP2B DISC1 DLL3 DMRT2 DNM3 DPY19L3 DUSP16 ELAVL4 ERBB3 ERF EVL FAM131B FAM171B FCGR2C FCRLA FGFBP3 FIGN FOCAD FOXO6 FXYD6
GAB1 GAB2 GAD1 GALNT18 GAS1 GDPD1 GLCCI1 GNG4 GNG7 GOLGA8A GPC2 GPD1 GPM6A GPR155 GPR19 GPRC5B GPT2 GREB1 GRIA4 GRIK3 GXYLT1P3 H1-9P HEY2 HMGCS1 HSPA7
ID4 INAVA ITPR2 KBTBD6 KCNA2 KCNIP2 KCNJ10 KCNK10 KDM2B KIF1B KLHL9 LBR LDLRAD3 LHFPL3 LINGO1 LMNB1 LRP6 LRRC4 LRRC4B LTBP4 MAP3K1 MAPK8IP3 MAPT MARCKS MARCKSL1
MIEF1 MIR9-1HG MLLT3 MLXIP MMP16 MN1 MTSS2 MYCN MYT1 NAA16 NCAN NEU4 NFIA NLGN3 NLGN4X NOP9 NOTCH1 NOVA1 NSUN6 NUP42 NXPH1 OLIG1 OLIG2 PCBP4 PCDHA7
PGAP1 PHC1 PIK3R3 PKD1P5 PLEKHH2 PLXNB1 PMP2 PNMA2 PNN PODXL2 POLDIP3 PPARGC1B PPM1L PRKX PROSER1 PTCH1 PTP4A3 PYGL RAB33A RAP1GAP RBAK RBM33 RFTN2 RLBP1 RNF144A
RNF157 RP11-15K19.2 RP11-797H7.1 RPRD1A RTKN RTL6 SALL2 SALL3 SBK1 SCRG1 SELENOI SENP3-EIF4A1 SEPTIN3 SGCA SIX1 SLC1A1 SLC25A23 SLIT1 SLITRK2 SMC6 SOX1 SOX11 SOX4 SOX6 SOX8
SPEN SPIRE1 SREBF2 STIM2 STRN4 STX6 SYP SYT17 TAFA5 TCF4 TENM1 TET3 TMEM145 TMEM170B TMEM63C TMOD2 TMPRSS5 TOX3 TRIB2 TRIM24 TRIM9 TSHZ1 TSPAN7 TTYH1 UBL3
USP32P3 USP43 VANGL2 VASH1 WNK3 ZBTB37 ZDHHC22 ZMYM2 ZNF146 ZNF219 ZNF24 ZNF254 ZNF3 ZNF316 ZNF397 ZNF462 ZNF496 ZNF532 ZNF629 ZNF664 ZNF704 ZNF711 ZNF92 ZSCAN29

Set: Genes Expression Glioma Stem-Like GSE150653 1
Study: GSE150653
